Gene set: ANR-94
Species: Homo sapiens
Database: Enrichr library LINCS L1000 Chem Pert Consensus Sigs
Set type: genes differentially expressed after treatment with a drug or compound
Resource: https://maayanlab.cloud/sigcom-lincs/#/Download

Up-regulated or higher (239):
CCNE2, EXT1, HELLS, FOLR1, ROGDI, SUPV3L1, SYNPO, HOXC10, PPL, PROM1, GIMAP4, MCM4, ZNF124, DEPTOR, WT1, AQP1, APOH, ZFP36L1, RBP1, CFI, COL6A1, PHTF2, ZEB2, PALMD, DNAJA3,
CILP, GJA1, CST6, GLS, PDGFRA, COL2A1, RGS4, BCAM, REEP1, FSCN1, ZMAT3, AHSG, HOXC6, ZNF512B, IGLL1, ANKRD10, LSP1, STARD7, KLK11, TTR, IFNAR2, ESR1, CSF2RB, SDC1, SLC38A1,
LY96, SYNJ2, SCG5, RRAS2, SMAD7, TMEM70, THY1, E2F2, CRIP2, ALB, KLK5, HCFC1R1, COMP, EFHD1, TAGLN, ELK3, ADH1B, LTBP3, SEZ6L2, TFAP2C, DOK5, TPD52, TSPAN5, SCGB2A1, DUSP7,
CDKN1B, SELL, ENAH, PCGF3, FRY, TPM4, COL11A1, MT1E, AUTS2, SCYL3, HOXD1, KAZN, TES, GDE1, SIKE1, CXCL12, YWHAE, RHOBTB3, DACT1, DPYD, TSPYL4, LYPD1, PLEKHM1, TCFL5, AMOTL2,
TRIB2, TBC1D9, GPNMB, AMIGO2, TMT1A, COLEC12, APOB, DHCR24, LAMP5, RNASE1, NOP14, AK4, NMU, MAEA, MAMLD1, COPS7A, CASP2, EPHX1, HAPLN1, ABHD18, PLS3, PTGS2, FOXO1, S100A2, DVL3,
NUP210, COL9A3, GSTM3, GDPD3, SFRP4, TUBA4A, PKD2, SCUBE2, FKBP1B, ELN, CHAC1, THBS1, SPON1, ATP8B1, CCZ1B, MCUR1, SNAI2, GADD45A, HOXC4, CA2, NXN, SIRT3, AMBP, ECM1, TWIST1,
TLE4, TNFRSF25, NAB1, PELI1, TAF4, HTRA1, YTHDF1, ERBB4, CYB5R1, FZD6, LRRC8D, APOC3, LOX, SCRG1, CADM1, IPO13, ZBED2, KLHL21, ZMIZ1, ENPP1, TM4SF1, GIMAP6, KANK1, PEG3, ZNF264,
CTNND1, CRABP2, IFRD2, APOA1, CCP110, HMG20A, SEMA3C, RIPK4, DPYSL3, FRZB, PFN2, FAM13B, CCNG2, TGM1, EIF5A, SMAD1, KLK10, SCGB1D2, SGCE, METRN, DSE, CPE, BTG3, RIPOR2, PCMTD2,
KLF10, CDC7, CHI3L1, PGAM1, NREP, PLXNB2, ACVR1, MN1, ERG, EMP2, MYBL1, ZBTB18, PDP1, PPP1R3C, NPIPB3, ZNF217, ZNF587, MICALL1, LAPTM4B, VTCN1, KRT14, GOLGA8A, SST, RBM12B, XYLT1,
RGL1, DLC1, CD200, SERPINA5, IGFBP5, LDLRAD4, MEST, UGDH, HNMT, IRX5, SPAG4, NSG1, MUC16, DAAM1

Down-regulated or lower (248):
AAMDC, ABCG1, ABCG2, ACADL, ACE2, ADAM28, ADD3, ADGRE5, AGTR1, ALDH1A1, ALDH3A1, ALOX5AP, ANG, ANXA1, ANXA11, ANXA3, AOC1, ARHGAP6, ATP8B4, BHLHE40, C3, C3AR1, CA12, CACNB2, CAVIN2,
CCDC68, CCDC91, CCL20, CD1E, CD99, CDC123, CDH1, CDH10, CDH17, CEACAM5, CEACAM6, CEBPZ, CENPE, CFD, CHP1, CHPT1, CLNS1A, CLTB, CNPY3, COBL, COCH, COL15A1, COX4I1, CPD, CRAT,
CREB3L1, CST1, CSTA, CSTB, CTNNA2, CXCL1, CXCL14, CXCL2, CXCL3, CXCL5, CXCL8, CYBA, CYP24A1, CYP2J2, DACH1, DDIT3, DES, DTNA, EIF1AY, ENPEP, EPCAM, F3, FA2H, FADS2, FAF1,
FAR2, FBN2, FCGBP, FERMT1, FNDC3B, FXYD2, FXYD3, G6PD, GALNT3, GALNT7, GDF15, GDI2, GK, GNAQ, GPX2, GRIA1, HAMP, HCLS1, HEBP2, HEY1, HMGCS1, HSP90B1, HSPA1A, HSPA4L, HSPB8,
HTATIP2, IDI1, IFITM1, IGF2BP3, INSL4, IRS2, JAKMIP2, KBTBD11, KCNJ16, KDM5D, KLF5, KLF6, KLK2, KLK3, KRT18, KRT19, KRT20, KRT8, LASP1, LGR4, LRP10, LRP4, LTBP1, LTF, LXN,
MAOA, MAP2K6, MAP3K5, MAP7, ME1, MGAM, MGST3, MLPH, MMP12, MORC4, MPP1, MS4A3, MSMB, MSRB2, MUC13, MUC2, MYBPC1, NAMPT, NCAPD3, NEBL, NELL2, NFE2L3, NKG7, NME4, NMI,
NNMT, NR0B1, NTS, OAS1, ODC1, OLFM4, PACSIN3, PAK1, PARP8, PCCA, PCDH9, PCSK1, PDZK1IP1, PER1, PFKP, PHYH, PIH1D1, PITRM1, PLAUR, PLD1, PLIN2, PLOD2, PLPP3, PLS1, PMP2,
POSTN, PPARG, PPM1H, PPP1R15A, PQBP1, PSMB9, PTER, RAB13, RARRES1, RBM47, REG1A, RGCC, RGS10, RHOC, RIPK2, RLN1, RNF128, RPS26, RPS4Y1, S100A10, S100A11, S100P, SCAMP1, SCD5, SELENOW,
SERPINB6, SIK1, SLA, SLC16A4, SLC27A2, SLC2A3, SLC3A1, SLC4A4, SLCO4C1, SMPDL3A, SNRPB, SORD, SPINK4, SPINT2, SPP1, SRGN, SSR4, STEAP1, STXBP6, TACC2, TACSTD2, TAP1, TAPBP, TBC1D15, TBC1D31,
TCIM, TCN1, TESC, TFF1, TFF3, TGFBR2, TGM2, TIMM17B, TIMP4, TJP2, TLR4, TM4SF20, TMEM176B, TNFAIP3, TRAPPC2L, TSPAN1, TSPAN8, UPK1B, UXT, WASHC4, WDR45, YBX3, YME1L1
